Set: CRCGN015_HEPG2_48H:G14
Species: Homo sapiens
Database: Harmonizome dataset Carcinogenome Chemical Perturbation Carcinogenicity Signatures
Description: tanespimycin 3.33 um perturbation at 48 h in HEPG2 (Carcinogenome)
Set type: small molecule perturbation
Association: gene-small molecule perturbation associations by differential expression of gene following small molecule perturbation
Measurement: gene expression by L1000 assay

Increased expression (1000):
H2BC21, PIK3CA, LDAF1, GHRH, GPR132, PFKM, KRT32, TCEA2, TAS2R1, SEMA7A, GHR, CEBPD, MTMR10, TAC4, MUC1, CELA2B, PGM5, BARX1, SDK2, DRD5, OR10H3, LGI2, ARHGAP22, FUT1, TUSC3,
AMPD1, EPN3, AIPL1, SLC15A3, ETV7, TMEM40, FAM90A1, SLC30A4, CASS4, INSL5, PRKCG, TCAP, STYK1, SLC25A4, STIMATE, NCR3, NYX, DUSP4, NEUROG3, PDE1B, OPN1MW3, DRD1, TNFSF9, CDSN, NFKBIL1,
DNALI1, PDE12, KLK5, TUBA4B, CYP11B2, GCNT4, LDOC1, NMBR, CAMK1D, ADCYAP1R1, OR7E24, CAB39L, OPRD1, LDHB, S1PR5, SSX1, IL12A, IMPG1, NFKB2, PRDM9, IL7, EXOC6B, PHF13, ETV2, ONECUT1,
PTGDR2, FFAR3, C5AR2, IGFBP3, ZNG1A, TRPC4, CD22, GPR31, VPS50, LARP6, HOXB2, ZBTB7C, FABP2, SLC9A3, CCDC71, RTL8A, DGKB, AGTR2, CRYBA4, A4GNT, LFNG, MLNR, PNMA3, PRH1-TAS2R14, HDHD5,
PSG2, SEC14L5, INPP4B, RARG, CFAP69, ZNF254, AANAT, HCN4, ATP8B3, CCDC33, FRMPD4, RIPK4, TFPT, OR7A10, RAB27B, TAAR5, CCDC144A, GPR85, TDRKH, PRSS23, REM1, AK5, ZNF74, XCR1, PYHIN1,
IL25, DNM1, RPS6KA6, SLC7A4, RBM15B, ADAM30, TBX4, CACNG2, CFAP43, TRIM11, OR3A2, SAMSN1, GMPR, WRNIP1, NPY4R2, DNAH6, H2BC12, TLR3, H2BC17, FGD2, OR11A1, KCNQ4, CPSF4, NEB, OR2J3,
MLLT1, RXFP3, EYA3, PRKCE, CHD6, PLCH2, PLEKHG3, CABP2, TNNT1, PRSS16, TRPC6, EFNA5, CAPN1, EFNA2, KCNS3, PLA2G2F, CPLANE2, CNPY4, SYPL1, KIAA1614, LOXL1, CRYBB1, B3GALT5, JHY, HERC3,
PCDHGA10, ELL, BCO1, SLC2A4, DNAI4, HTR6, ZNF613, MEAK7, IL15RA, TEF, TREX2, HSD17B1, SRI, CLDN8, SACK1E, BBS9, MMP27, STAP1, OR5I1, GIPR, CYP11B1, BRME1, LRTM1, ZNF287, APOBEC3G,
TNFRSF8, MMP23B, SSTR4, TCP10L, PCDHGA1, RFPL1, EXO5, TMEM8B, NTN3, DUSP21, CRYGB, MAPK11, CBLIF, RNF17, PTGDR, OR12D3, PITX3, IQSEC3, LOC124906280, DIAPH3, CRYBA2, ATP11B, RTL8C, CDK5, CNGA1,
CLEC5A, TNFRSF13B, KRT6A, FGF5, PCDHGA11, HIC1, SERPINB2, DOC2A, DOT1L, GPR162, OR2W1, GP5, ANKRD34C, IL1RAPL1, MYH4, CCDC134, OAZ2, BNC1, NPHP1, MPIG6B, SEPTIN5, VPS35L, CPLX3, ARL4D, ZNF221,
APOL5, SSTR3, HCRTR1, ZNF205, KLK15, IL26, LOC102723713, GUCY2D, COX6A2, CALCR, WNT7A, CHRM2, A4GALT, SIGLEC6, CCL4, GPR63, IFNW1, USH2A, KIF24, NDUFAF5, RAD21L1, VENTX, GJA9, TAS2R7, PPP1R13B,
IFT27, TYW2, H2AC19, ZNF214, FAAP20, LMF1, TREM2, POU1F1, PRDM12, KCNH1, TUBB4A, MED9, CHRNB4, COQ8B, IRF6, PEX5L, PCDHA6, WNT7B, PSTPIP2, HUNK, ARMC9, CABP5, MYH15, CRHR2, KLK8,
HPCAL4, HHLA1, YIF1B, ASCL3, UGT2A1, PAQR5, CRYM, SYNPO2L, MAGEC3, NKX2-5, KCNJ5, KCNA1, UBE2L6, RYR2, TAAR2, MGAM2, GJA5, GPR153, CD101, TRPV6, BCL2L10, GNGT1, LINC02854, CD300C, ATP6V1F,
FLNC, CACNA1C, GTPBP10, GNAT1, PNLIPRP1, PLEKHO2, H2BC11, GHSR, DOC2B, MSH4, NTRK1, CLDN11, PRDM1, TLR1, E4F1, ETV3, NR5A1, VSX1, CRYGA, ATP4B, FEZF2, CHIA, ULBP2, TBX6, MROH9,
CLDN7, FSCN2, ETFDH, TNIP3, TEX12, KISS1, DUSP28, ZFP36, GFRA4, INSRR, HSPB1, ZNF675, KNL1, OR7C1, ATOH1, ZNF780B, MAPRE3, KHDC1L, HAND2, SPICE1, FAABTP, TPD52L1, EHF, KRT36, TMEM35A,
SHOX2, GUCY2F, INHA, SPIN2A, H2BC9, PICK1, PARP11, TRIM49B, RDH8, NAMPT, CHST4, ZNF234, TPPP, ARMC7, TBX5, AHCYL2, IL1B, CYSLTR1, GRK1, B3GALT2, IFNA5, TSHB, CYP2A13, USP29, GP9,
GPRIN2, OR3A1, MYOM1, NRDE2, CLUL1, SIGLEC8, H2AC25, ULBP1, KRT83, CLDN14, IL12RB1, MYO3A, PTK2B, CD81, GRIK3, CFAP45, H3-4, PRMT8, AP4E1, ARMCX4, CMA1, GPR25, TLL2, PDZD7, EPS8L1,
ABI3BP, ANO2, NABP1, MAGEL2, ANKRD37, FAM135A, CSF1, TAS2R13, NPVF, NTSR2, MOSPD3, ANKS1B, B3GALT1, PROCR, CKMT2, HOXA2, TRIM49D2, GPR75, FGF22, TRPV5, OR1E1, NXF3, CYSLTR2, MYL2, LOC124907012,
PLEKHH3, AVPR2, FABP6, ZNF157, B3GALT4, PIK3R5, BTBD8, KCNE1, ADRA1B, FSHR, TSPAN2, EXD3, GJA3, CCT8L2, CT55, NR5A2, CSN1S1, HABP2, GPR68, FASLG, FGF23, PRKG1, CASP1, PMFBP1, FUT3,
KIAA0319, TTC22, ZNF492, PYY, IKZF1, OBP2A, BEST2, FUZ, KRTAP2-3, NCR1, KIR3DL1, PEX7, PTPRJ, PITPNM3, UCP1, GCM2, RAPGEF4, HSPB3, ZNF34, H2BC3, KIF25, TAS2R8, ADAM18, CRX, PREX2,
EFHC2, KLK10, EFNB3, GNB3, IFNA8, NAA11, LBX1, CDH8, PPEF2, RAB40A, AMELY, ITGA8, SHISAL1, CIBAR1, KERA, ZNF154, KCTD13, ASIC2, F2RL2, CACNA1B, FOXB1, ALOXE3, ZNF350, ADGRF1, GJB5,
VCY1B, EID1, HMX1, CNKSR2, SCN8A, HLA-DOB, GNGT2, APOL3, SLC52A1, CASP5, MYH7, IL4R, SLAMF7, BDKRB1, ZSCAN9, ACSM1, IL36RN, PAPOLB, VAV1, HLA-DRA, TMEM143, ARHGAP44, GLRA3, NGF, NEURL1,
SPTLC3, RASA2, MMP24OS, CTAGE1, TAB1, PROP1, GNRHR, HSD3B2, PRICKLE3, IFT54, AMHR2, PRKAR2B, TAS2R4, KLRG1, ADAMTSL4, ZNF80, PCDHB8, FCGR3B, TCEANC2, CNNM1, PPIE, TREH, EXTL1, SCRN3, PAX4,
MARCHF1, CCDC121, GP6, SEC14L4, ADCY10, PDE6B, JPH2, MOCS1, GRHL2, CD160, CHAC1, VEZT, ZNF674, MUC3B, TSKS, PEX6, OR2B2, PNLIPRP2, TULP2, TP73, ZNF682, KRT9, WNT2B, ADAMTS8, SLITRK2,
ADGRD2, GABRG3, GPR15, OTOR, TAS2R16, RFX1, ATRNL1, AQP8, FGF7, PSG4, CCL7, FOXD2, TRDN, PDE6H, CALHM2, HTR3B, OTUB2, OTUB1, CDH9, LGALS9C, MMP28, ENTPD2, PYCARD, GUCA2B, GRAP2,
STXBP5L, HOXB3, ST7L, GFM1, MPP2, CHD9NB, CIAO3, AKT2, H1-2, SLC12A9, EIF3G, GCG, DHRS9, STX11, FOXD1, PPFIA4, NIPAL3, KIR2DS4, TMEM223, GUCY1B1, ZNF155, CAPN9, ADCY2, GOLGA6B, SRCAP,
DYNC2H1, SLC17A4, ADAMTS20, NUDT11, TNNT3, RAVER2, TIGD6, PRLR, POU3F4, IL12B, AGBL3, DNAJC17, KLHL41, ELOA2, ZNF585B, CHST2, RORC, ADAP2, DNAI1, LRRN2, PSORS1C1, IL5, EML1, IFNA16, ZNF710,
ATP1B4, BRDT, LOC128966586, KLRF1, OR2B6, CDC50B, OR2F2, IL22, CLSTN3, KRT3, WDR91, ADRA2B, CYTH4, SPACA1, RBPJL, ZFP91, HLA-DRB1, NTNG2, STON1-GTF2A1L, JMJD4, CROT, STOML1, ZNF277, CRYBG2, TCL1B,
CCDC28B, SARM1, FAM3C, MAMLD1, ASIC4, ZNF407, SPO11, KLRB1, EFR3B, CWH43, OR2J2, ITGAM, PCDH11X, ADRA1A, NCS1, DRD2, NPBWR2, FSHB, DIRAS2, CDY1, CD40, OR1A2, MYBPH, DIO3, TAS2R9,
DLGAP2, ZNF215, GSC2, RAB35, OCM2, TEX11, DNAAF1, HPGDS, FOLR3, TMOD2, KLF8, NPR1, NXPH4, OVOL3, PPFIA2, KCNQ3, PSG7, ASCL2, FOXI1, FOXD3, ATP2C1, SAMD14, APBB1, NALF1, MC5R,
IL9R, DRD3, ZNF212, KRTAP9-9, MAPK8IP1, RAB6B, IRS4, GATA1, DMPK, SLC25A30, THSD4, GPRC5D, GLI2, TSPOAP1, ZNF257, EDN1, DNAJC28, SH2D3A, GH2, PTTG2, GAN, WNT6, GHRHR, CNTN5, MMP9,
ASXL3, TUBA8, LOC124904395, TRHDE, TIPARP, CHRNA10, KCNV1, LGALS13, HEYL, HES2, OPN1SW, RFX3, CLXN, CA7, CCDC102B, FAM131B, VHL, ATP2A1, ACVRL1, ATG10, CDC42EP2, NRXN3, SORCS3, SH3GLB2, TRPM8,
CACNG3, PPP1R3A, GNA15, ST8SIA5, FPR1, AKAP3, KCNA10, OTUD7B, OBP2B, PBOV1, PMM1, CDH20, CACNB3, ICAM5, TRPM2, RAD51B, EMILIN2, LIN7B, FAT2, PTAFR, MAGEB3, CACNA1E, SPOCK3, PEA15, OR10J1,
KCNB1, IFNA1, CAND2, LY6G6C, MS4A2, ZNF225, CUL1, GABRA4, DMXL2, PURG, CEP41, CKM, SGTA, SLC18A3, SNN, FOXC2, JPH3, CMKLR2, GRM7, ARF3, TAS2R3, KRT35, STARD5, MAGEA8, KLHL4,
MSRA, GRIN2B, MSTN, CD84, MCF2L2, CDCP1, CCL1, KCNN3, HPSE, MCHR1, CCDC177, DNASE1L2, IGSF6, CINP, PRKCD, BMP10, SOX1, ATXN3L, SHOX, MAGIX, KIR2DS2, INS, TPSD1, CDKL5, ZNF471,
OGDH, MYF5, PPARGC1B, RAC2, DIPK1A, P4HTM, CABP1, PVRIG, RGS10, ACVR2B, MTRF1L, DNAI7, OSBPL7, PSG5, TANC2, CD9, SYT13, MYL3, KRT24, BUB1B, FAM13C, LMAN1L, ACOXL, EPHA7, KLK13,
PIWIL1, LOC100652777, PPARD, EML2, RPL39L, B3GNT4, PRND, TRPC3, ZNF35, TRIM13, MASP1, METTL2A, SSX3, NLRP3, NHERF2, ZNF345, LMAN2, ADGB, VN1R1, CAMK2B, RIMS3, RTP4, TTC23, MORC1, SERPINB7,
H4C7, NMUR1, SSTR1, ARHGAP28, PLCH1, UNC13A, EPHB6, HOXA11, HSFX2, TTC9, IMPG2, INO80B, CHRM5, PHF24, TBX2, NECAB2, FKBP6, CALY, RHBDL1, FPR2, ADAM2, DENND2A, SPTBN2, THRB, SH3TC2,
FOXN1, GRM5, HTR1E, MTMR7, TLR7, BEAN1, NPAP1, THEMIS2, MAP2K7, SPATA6L, MINDY1, CYP17A1, PSG6, CDKN2A, FOXP3, AVPR1A, OR1D4, RRP7A, PTPRT, ADAM29, PCDHA10, ZNF81, TNFRSF9, SLC22A14, PGP,
TSBP1, RINT1, GPR137, ACTN3, AP3M2, PDHA2, OR1G1, ATP2B3, CHRNB3, TACR3, F13B, AMBN, NOX3, ZNF85, SPEG, PPIAL4H, ZNF467, ADAM21, AGK, KCNH6, PRKN, POU6F2, GNAT2, ZNF132, GALK2

Decreased expression (1000):
APOH, ANXA5, ALDH1A1, RHOB, SLC5A6, S100P, SKIC2, APOA2, IL17RB, AGMAT, CNDP2, PPP2R3C, PROM1, HMGA2, KDM3A, AHSG, CEBPA, TBP, TXLNA, LYRM1, HPD, HERPUD1, CHIC2, MCUR1, ETFB,
C5, CHMP4B, RBP4, ENOPH1, A1CF, OXA1L, CRYZ, SEC23A, ITGAE, ITIH2, COL9A3, PLIN2, SULT1A2, WDR43, EML4, TXNDC9, NLRP4, PIK3R4, APOB, RPS4Y1, PIPOX, LPGAT1, DHRS2, ACY1, PRPF4,
SLC17A9, AIMP2, CASP7, MCM3, ZC3H7A, MAP4K4, NUP93, AMBP, CSTF3, ABCC2, KIF14, CLOCK, ZDHHC6, HACD2, SEC31A, HAT1, YTHDC1, IARS2, ASPSCR1, ANKRD17, PPP6C, VIL1, ZNF189, XPNPEP1, RPP38,
SPOP, PUM2, GMDS, HSPA5, APOC3, SEH1L, NCOA6, PSMG1, ERLIN1, CRY1, MARCHF7, MRPL3, PLK1, EAPP, DDX5, HNRNPK, XPO1, SDAD1, SRP54, ASCC3, STAMBP, RPS6KA3, ASGR1, GPC3, IGF2BP2,
IBTK, ASGR2, IGF2, HLF, PFAS, SERPINC1, MTCH2, TRAM2, MTO1, ENTR1, UBP1, VAT1, LYZ, FASTKD5, CTNNAL1, POLR2B, SSR1, SNRPG, DKK1, APOA1, CDK4, ABCB6, RNF38, VPS35, PREB,
EXOSC8, GAA, APOM, ABCE1, CHPT1, ZBTB11, SPAST, LCAT, SMAP1, FBF1, MTPAP, SLC47A1, HADHB, TMEM214, ID2, SOAT2, CORO1C, COPB1, GCSH, ASF1A, GGNBP2, CEP43, CSE1L, AAR2, NFKBIA,
LCMT2, MED17, PECR, LYSET, GCFC2, DUSP9, TRIM26, PDE3B, ARL6IP1, HSD17B7, TFB1M, CMPK1, IMPA1, ALDH18A1, FABP1, NAA35, TRIB1, TPX2, SCAND1, THAP11, SP3, FKBP3, PARP4, IST1, ANP32B,
ZZZ3, UFM1, BZW1, SLC16A6, MEX3C, ASAP1, WDR12, ZMYND11, DARS1, SLC2A8, SLC7A6, PPM1D, NCOA4, ATG9A, IPO4, OSBPL11, ACOT2, SETX, IQGAP2, DONSON, SRSF2, LIPT1, NEK4, CRTC3, REV3L,
AIMP1, NACC2, ECHDC1, PPP2CA, KANSL1, SLC25A2, NCK2, AP1AR, RMI1, KCMF1, MTTP, TATDN2, NUP54, TEX10, MAN1A1, PEBP1, FXN, TOB1, UAP1L1, IMMT, RPN2, WAPL, AKAP11, DDX10, NPIPB5,
G3BP1, REV1, PHF10, GTF2E1, SSUH2, BRD3, PRCP, CPB2, DDX56, ODAM, COQ2, UROS, CNRIP1, ANXA7, COASY, IGFBP1, ORM2, A2M, MTG1, KHDC4, SCAF8, DHRS4, UBB, TIA1, BIRC2,
RPN1, ADGRG6, PSMB1, CIRBP, HEATR1, FAM53C, PTCD3, SNRPB2, ENY2, ARFGEF2, AGO2, ZNF556, CEP76, LMAN2L, ZBTB35, PCK2, ABCB1, ATP6V1G1, SEC16A, GIPC2, TACC3, NPC1L1, SMYD2, HNRNPD, CNOT9,
TESC, PSMA6, AGTPBP1, CCNA2, TRIP12, BBIP1, DCPH1, KIN, CLTC, SLC35H1, NR0B2, SEC61B, PLAC8, MIS12, FOXRED2, SLC25A46, OGFOD1, PALB2, ASDURF, ID1, SMG8, CKAP2, SORL1, SMAD2, PCBP1,
ORM1, POGLUT1, CD302, PRPSAP1, GOLPH3, MBIP, UBA2, CFI, CCN2, SMIM10L1, HOMER1, MCM10, TBC1D13, NAE1, SAA4, VPS54, TF, POLA1, KRCC1, TMEM33, KIFBP, MMD, ATMIN, PRMT5, ABCG5,
RPA3, CIDEB, SETD5, PDF, APOC1, UQCC1, ZHX2, RPS27L, PHOSPHO2-KLHL23, HNRNPDL, ABAT, RAB4A, G3BP2, CISD1, ARF4, FDFT1, ATRAID, SLC20A1, AK8, EIF4EBP3, DDX46, ASXL2, CRLF1, SACS, ACOD1,
RELN, INPP5F, SRSF3, DCXR, PHC2, HMG20A, RIOK2, C4BPB, SCML1, PYCR1, SH3BP4, AZIN2, PRPF39, MEMO1, CENPA, CDKN1B, TMEM185B, FAM168B, ID3, CDH2, DMAC2L, CKLF-CMTM1, GUF1, CAPN7, LBR,
MATN3, ATIC, TAF9, TMX1, TBC1D1, TM4SF5, SERPIND1, ITCH, PIGG, MRPS18B, RPRD2, RNASE7, NSMCE4A, ALG5, CEP170, RBM6, TGFBR2, GALE, RBBP4, SIGMAR1, HEXIM1, BRD7, SNX5, PPP1R8, DDB2,
CDCA3, NOAZFP, DENND10, RNF220, PSMD7, UXS1, SNAPC1, HADHA, GAS2, B4GAT1, UBIAD1, RFK, CTDSP1, CDK6, FLNA, GIGYF2, BLM, TM9SF3, SREBF1, PPP4R1, DSG2, NUBPL, PLPBP, HJURP, TJP2,
NUDT9, RIOX2, NOL8, SRPRB, GATM, XRCC5, NFU1, MRPL19, ATAD2B, KMT5B, RSAD1, PEX13, SIAH2, KPNA3, ATP5F1E, ZWILCH, SLC43A1, SET, CMC2, H3-3A, DGKD, GOLGA8A, NAA16, CNBP, FNBP4,
PLEKHB1, SUPT16H, MGST2, DEK, TLCD3A, SESN1, CPNE1, NOP14, PRKRA, TSTD2, FTL, TMA7, CHKA, COX15, RAP1GDS1, VAPA, ATAD2, NANS, LOC128125822, CTCF, CDR2, GCHFR, MYLK, MPC1, FOXN3,
ZBTB24, FBXO7, LARP4, SHCBP1, TCERG1, RCOR3, SNX24, GNG5, GGH, PANK2, YWHAB, PMS1, CBFB, ZNF200, MPHOSPH10, FAM193A, ECHS1, DENND5A, SEC24B, ZC3H4, CHSY1, EIF3J, NOLC1, CASP8AP2, SEPHS1,
SERINC5, FLT3, FNDC3A, AXIN1, GSDMD, EIF5B, ACSL3, PSME2, USP1, SCML2, DNAJC15, SEC23IP, TTC31, CTSC, MBNL3, NUP98, CNNM3, CPSF6, DNAJC9, TBC1D4, SLC35D2, ATP5MC3, RBM12, MXRA8, GRSF1,
ANAPC1, RPS27, SOAT1, VPS4B, DDX19A, MGA, MSMO1, SLC25A32, GAPVD1, ACSS3, TRIM28, TUBG1, RBM39, CCDC93, RDH14, AFG3L2, TDP1, ARID3A, SLC4A1AP, GOLGA1, RPS6KC1, ANKRD10, LOC124907837, GPD1, MDN1,
SNRNP27, C1GALT1, BAG6, NSMF, HNRNPAB, LIN7C, FCHSD2, AUH, P3H1, SUMF2, MED23, STK25, VMP1, PRPSAP2, CUTC, DNAJC10, UBE2E3, TMED7, MDC1, UNC50, ATP7B, GLDC, MED28, RMDN1, MGAT4A,
DCP2, PSME1, HEATR3, SLC25A13, SMC5, CTPS2, RANBP9, PCYT2, HNRNPM, GIN1, LRRC20, GFPT1, HHEX, BST2, LAMTOR3, SLC19A2, SERPINF2, TBX3, HS2ST1, RETSAT, SERINC1, FAM169A, HNRNPA2B1, MARF1, CEP85,
JRKL, FIP1L1, LASP1, SEC24A, ALDH9A1, TLE1, TSPYL1, GEMIN2, IFRD2, EEF1E1, COX6C, ABCD3, CYP1A1, POLE3, ETNK1, CRYL1, TMEM131, FOXK2, CLPX, HMGB1, TRIM9, USP22, TBCCD1, SRSF6, SLC27A2,
YIF1A, SPHK1, PRNP, PEX12, OSBPL9, CTSA, CLCN5, RWDD2B, TENT5A, FGA, EHBP1, ZMIZ1, PROS1, SAC3D1, FBXO5, HSD17B12, ZNF593, CIAO1, VCP, LOC102724652, SNF8, EIF4E, ILK, HNRNPF, VPS26A,
GTF2H5, SOBP, GLT8D1, CDC73, ARGLU1, NARS2, STAU1, XPOT, FERMT1, GNL3, TSNAX, RPS15A, PABPC3, RABEPK, EPM2AIP1, ITPRID2, ELOVL2, PGM3, UTP20, YTHDF2, TRPC4AP, TM9SF2, OXSM, USP6NL, KIF2C,
TP53RK, CEMIP2, RHOBTB1, COX5A, SPTLC1, SPATA20, CPNE2, PEG3, TXNDC5, GPM6B, NUS1, TRIM24, CEP63, MAPK13, SERPINA7, UPF3A, ASAH1, MRPL39, CYP20A1, NQO2, SPC25, RFWD3, JPT1, KIF20A, NHERF1,
MRPS16, F7, THYN1, NCBP3, RBM14-RBM4, MTMR4, ALG8, NEDD9, DGUOK, ZMAT3, SERPINF1, GOLT1A, RANBP2, LANCL1, LPIN2, MAT2A, YTHDF3, PSPC1, LIME1, PNO1, JMJD1C, CLK4, QDPR, NDUFB1, SERPINA3,
SLC39A6, RABGGTB, SAE1, DNAJC5, POLR3E, SHOC2, LYRM2, VDAC1, NT5C2, EIF2B4, PRPS2, TCTN3, CSTF1, MRFAP1L1, MRPS31, EMC6, UGT2B28, COCH, CPVL, ASH2L, TMEM123, USO1, ERAL1, MTDH, BMP4,
ZFYVE16, SS18L1, SETD6, ALAD, INSIG2, ADGRA3, EXO1, STARD7, PARN, PROSER1, OARD1, SLC41A3, TTF2, ZNF443, HDAC1, RNF4, NUP62, ALDH4A1, POLR2K, ALG9, LOC128031832, TUBD1, PCBD1, IKZF5, PEPD,
AFTPH, MAPK1IP1L, TMCC1, USF2, MRPL42, UIMC1, DDX18, CETN3, TASOR2, NUP210, COQ10B, BLMH, MRPL33, ANKRD40, COX7A2, DCLRE1A, MRPL35, SLC35A5, ROCK2, DHCR7, RETREG2, DCBLD2, LRPPRC, PNN, FASTKD1,
PSMD5, NRBF2, TTC28, TRMT61B, GMPPA, F5, MNAT1, URM1, AGPAT5, DUSP3, TKFC, NDUFS1, KHK, IARS1, DHX29, LGR4, ARL5A, FGG, ITPA, COMMD3-BMI1, MYL12B, DACT1, ZNF24, SRRM1, MALT1,
CAPNS1, AKIRIN1, ATP5PD, COMMD8, ANP32E, MAOB, SAR1B, GOT2, P3H4, PSMD1, POLR2D, NUP43, EMC9, XPA, PTBP1, PTMA, CCDC90B, SHMT1, JADE1, TIMM10B, ZXDC, TOMM34, TMBIM6, BLTP3B, GPBP1L1,
ATP6V0E2, RPS13, PROX1, NEK3, C4A, PPFIBP2, SKIC8, SMNDC1, EIF5, SNX4, THAP12, CTR9, CD320, AASDHPPT, FLVCR2, ZNF587, ASXL1, RBM7, DCAF11, BRCC3, MAPK6, VDAC2, PCNP, TTC19, PDHA1,
U2SURP, CHD1, UBA3, ABRAXAS2, RMND1, MMS19, CYP27A1, REST, NDUFAB1, IL2RG, PNPO, TIGAR, DLGAP5, FCGRT, UPF2, MBL2, RPL27A, MCM9, MRPL23, NIPSNAP1, TAF1D, HYOU1, DCPS, RWDD2A, RPS27A,
DDX1, ENDOG, CDC23, TMEM135, CCNJ, FKBP10, RNF103, HSD17B11, SUZ12, NIP7, PPARGC1A, MRS2, CAVIN2, ARFGAP2, TFDP1, RALGAPB, CEBPG, ARHGAP12, QARS1, PRDX1, ZNF761, SMN2, PRB2, CAPRIN1, RPP40,
HACD1, ISCU, LOC127933115, POGLUT2, NELFB, NGRN, DIXDC1, DHFR, CYTL1, MOCS2, ERO1A, TSPYL4, PDIA5, CBX3, MRPL46, G6PC3, NOL7, SIRT1, NINJ1, MAGED1, ZNF281, LARP1, SUOX, CD99, ACTA2,
RPL36AL, SRP72, CASP6, PTPRG, WDR33, MICU2, RNMT, UQCRC1, FMR1, STAT3, EBAG9, CIDEC, SON, USP11, ALG11, ZSCAN5A, EMC8, FAM222B, NFIL3, DSN1, TRIM44, GORASP2, UBE4A, ADD3, SERBP1,
REXO4, PIGT, QPRT, UGGT1, SRSF8, ERH, PIGF, MTARC1, PPRC1, COL16A1, USP14, ACTMAP, RBBP6, PPIP5K2, MDH1, MAD2L1, CENPN, ABCC6, PELI2, ACSL5, LAIR2, NINL, NCOA1, RCHY1, DNAJC12
